# TSPAN2

Organism: Homo sapiens
Source: Harmonizome dataset LINCS L1000 CMAP CRISPR Knockout Consensus Signatures
Set type: gene perturbation
Association: gene-gene associations by differential expression of gene A following perturbation of gene B
Measurement: gene expression by L1000 assay

tetraspanin 2. The protein encoded by this gene is a member of the transmembrane 4 superfamily, also known as the tetraspanin family. Most of these members are cell-surface proteins that are characterized by the presence of four hydrophobic domains. The proteins mediate signal transduction events that play a role in the regulation of cell development, activation, growth and motility. Alternative splicing results in multiple transcript variants encoding different isoforms. [provided by RefSeq, Apr 2015] (NCBI Entrez Gene Database, 10100)

Increased expression (250):
TIMP3 ID1 GNAS LIMCH1 MGP TM9SF3 LUM SCD USP7 CADM1 SLC26A2 AKR1C2 SLC38A1 SEMA3C ENPP1 GARRE1 TMT1A LCP1 RHOBTB3 PLA2G2A SERPINF1 ADGRF5 TNS3 ID3 GPX3
COL6A3 TSPAN13 CTSZ KANK1 FN1 MYH11 AMIGO2 SLIT2 A2M ADAM9 SRPX FRZB NR2F1 GOLGA8A ADIRF ADH1B ACKR3 STEAP3 LYZ PALLD NEDD9 NEAT1 DYNLL1 FTH1 ELK3
ASPN IGFBP5 CEL CD163 EFEMP1 TFRC TBC1D9 MIR22HG RTN2 ATP13A3 PDGFRA AKR1C1 HAMP MECOM PDE8B SMAD6 NR2F2 ITGB4 ITGA6 HTRA1 LTBP2 CXCL9 GNG11 KIF14 RIN2
RETSAT CTSD L1CAM DEK SNAI2 MBL2 ADAMDEC1 GPSM2 CTSK GSTM3 IRS1 C1R MFAP5 EMP2 LAMA5 PMP22 PURA HSD17B2 ARHGEF40 CNTN1 BRD2 ATP9A EFNB2 UBE2S PLXNA1
LAMB1 KMT5B FBLN1 SREBF1 SLC39A8 TBC1D2B PLAT MAOA ANP32B GGH ELN NOTCH1 MXRA8 PCDH17 ACSL3 MGAT4B FABP4 FOXF1 PCMTD2 SLC20A1 RABGAP1 PRKD3 ARB2A NAV2 LOXL2
SDC2 GMDS MPZL2 PHACTR2 CTSB IGFBP1 NR1H3 GARS1 RAPSN NUCKS1 KLF9 VWF SNX7 NFIB CCL19 CP PDIA3 CCDC85B FAM114A1 CXCL14 FAM8A1 CCDC47 CAMK2N1 DEGS1 ACSL5
SEMA3F CERK TAF15 FBP1 NUAK1 TMEM204 ABCG1 SAC3D1 DHFR PLTP TLE2 ADGRG6 CBX6 DAAM1 TMEM168 SERPINA3 THBS2 ASS1 TOX GNA11 ABHD2 C2 FAM120A FABP1 MGLL
ARHGAP29 LAMA4 SDC1 TFPI TMEM243 LEPR EPHB2 TOB1 OSMR ABCC3 SOWAHC RFTN1 ITPKB RELN NDUFAF3 COL3A1 OLFM1 STAT3 CAV1 LRP5 LOX JAG1 RAB13 CRLF1 ACD
BGN ZEB1 CCND1 NUPR1 LTBP1 SHB NAA15 ASAP2 NRCAM CREB1 KDM5D PJA2 ANGPT1 FCGBP FCN3 SH3BGRL STARD13 ACOX2 DUT ZBTB38 BBX ATP1A1 RAP2A SKIC2 PODXL
TOX3 MAN1A2 PFDN4 TMEM50B DNASE1L3 OLFML2A PHTF2 C1QB PTK7 ACO1 SEMA5A NELL1 COLEC12 GSTT1 EHBP1 EPB41L4B APH1A SLC29A1 AHR RAB14 IL7R SH3BP4 CEP350 SLC16A6 ID4

Decreased expression (249):
PUF60, S100A12, S100A9, LTF, PAK1, TNFSF10, PDZK1IP1, CASP10, ELANE, ANXA3, TCN1, CXCL8, MX1, CSTA, DNMT3A, MS4A3, CXCL5, IFITM1, ITGAM, LCN2, PRTN3, CEACAM6, CA2, MNDA, SLPI,
CEACAM8, TUBB2A, OAS2, KLK7, SIRT3, BBOX1, GAPDH, CCND2, MPO, APOBEC3A, LAPTM4B, CD40, NCF2, MSMB, CRISP3, HSPA6, GAB2, SLC15A2, DEFA4, IRF7, NTS, ATF3, HBD, DEPTOR, TARP,
BIRC3, KLK11, ZDHHC11, TNFAIP6, AZU1, HERC6, GCNT3, RALB, GABRP, SERPINB2, IFIT3, ARG1, RNASE2, IFI44L, SCGB1D2, SERPINB3, GSTA1, KRT1, HBB, FCN1, DEFB1, CRIP1, RRAD, CST7, YBX3,
KLK8, CTSG, SERPINB4, STEAP1, NKG7, APOBEC3G, IFIT1, PPIF, OAS3, MYBPC1, SCGB2A1, TFF1, GUCY2C, KRT6A, TACSTD2, SPON1, USP18, HOXB2, MGAM, MMP8, BPI, NAMPT, GJA1, ISG20, LY6D,
TPK1, DAZAP2, AADAC, HERC5, GSTP1, RSAD2, IFI44, SERPINH1, OASL, SLC7A7, FA2H, RELB, KLK6, COL4A5, SERPINA1, SLCO4C1, S100A8, VPREB1, NPIPB3, AGTR1, CRCT1, SLC2A3, PMAIP1, CALML3, CPA3,
S100A7, ARHGAP26, CCN3, FGFR1, ALOX5AP, FOSL2, CCL4, ITGB7, IRF4, NFATC3, BIN1, CXCL11, ATP5F1B, CYC1, IFIT2, CEACAM5, P2RX4, KLK10, IFITM2, HLA-DRB1, CLC, FAM117A, CXCL1, CLDN10, NSG1,
GCA, PRAME, LGALS1, DCLK1, CDKN1A, LDB3, KLK5, MUC16, SPRR1B, BANK1, XCL1, HPSE, GREB1, IL15, IGLL1, SERPINB9, SPINK5, DDIT3, IFI35, DSG1, ACSM3, WFDC2, RAB11FIP1, GMPR, TXNL4B,
CLDN1, IFIH1, ANXA11, DHCR24, PPP1R15A, STAT4, ISG15, JMJD6, YWHAQ, SELL, FTO, MYO1C, PLAGL1, CXCL3, MAGEA4, ETNK1, CD70, P2RX1, IL1RN, TLE4, AGT, WT1, CD74, VCAN, OAS1,
ATP6V0D1, SCEL, CEACAM1, YWHAH, ANXA2, TNFSF11, ORC1, CLNS1A, RTP4, NLRP2, HSPA9, HAVCR1, NCF4, SLC4A1, ALAS2, CD200, GRIA2, QPCT, DPP4, GPR37, IFI6, SLC6A14, IL18RAP, TMC5, CTSS,
RAB38, HSPA4L, CCDC81, NFE2L3, XIC, FZD5, HIKESHI, TTN, CASP1, SLC22A4, CCR2, NFE2, PADI4, CSGALNACT1, IRF9, ENPP4, EGR1, TRIM22, EGR3, CYB5B, CETN2, STIP1, IL2RA, TANK

Link: https://ncbi.nlm.nih.gov/gene/10100
